Gene set: Bna4 Suppressor Deletion In Htt103Q Yeasts Vs Control Htt25Q Strain GSE18644
Species: Homo sapiens
Database: Enrichr library HDSigDB Human 2021
Study: GSE18644
Set type: gene signatures collected for Huntington's disease research
Resource: https://www.hdinhd.org/

Genes (1659):
SYS1, SLC25A12, VPS25, GPCPD1, SF3B2, ISCA1, EXOSC4, SLC25A34, POLA2, RHOT2, PEX5, PGM2L1, PC, ATP5F1D, GPD1L, GRAMD1C, SUPT5H, NSA2, PKM, PNPLA7, ENPP4, TUBA1C, RPUSD2, ISCA2, BECN1,
SACM1L, XRCC5, GALM, PGRMC1, FKBP1C, ALAS1, HSPA2, DDX27, CACNA1B, KMO, CTDP1, MAPRE2, SRPK1, EIF3I, TAF5L, TBC1D20, MBOAT1, DNPEP, PTRH2, TUFM, SPOUT1, IDNK, COX5B, NCBP1, UBA52,
GTF2E1, CAMK1, PTPA, GLDC, SLC39A7, SMC1B, ALDH4A1, SMARCA5, DHX57, POP4, STAM, AMMECR1, RPL31, PNKP, NGLY1, PNP, PYCR1, SOD1, TOMM20L, MYH9, AP2A1, AMPD3, HSCB, ADHFE1, LUC7L,
PIGN, GPT2, GGA2, GSS, HSP90AA4P, TAF5, OGDH, CHMP1B, NME2P1, RIOK2, EIF2AK4, PPCS, RAD54B, TRAPPC2, ACBD7, ACACB, SEC24A, CDC14B, IDH2, TSR3, NCAPG, RANGRF, RPL7L1, SLC30A7, DCP2,
CTU2, KIF11, GSR, NOL6, MDP1, SDSL, KDM5B, PRMT1, STIMATE, VAPA, CDC37, LYAR, SNRPD3, SFXN3, SFXN4, RBSN, MINPP1, RPS9, ATP6V1G3, PMPCA, XPNPEP3, DOHH, PRKAB2, YEATS4, FDXR,
ASNS, CWC22, PSMB6, MAT1A, ABCD1, HSP90AA1, TRIP12, SLC20A1, BOLA3, TALDO1, ACOD1, ACSS2, HSPH1, TPI1, TACO1, NCAPH, DGAT1, POLH, SEC13, XRN1, ABCB7, UBB, ACSL3, PYCR2, HIPK2,
CDC16, TMED9, EIF4A3, DYNLL1, SLC25A21, RRP36, IMP3, DPP4, SNRPD1, SLC16A5, SLC25A37, SCFD1, SLC4A4, IMPA2, PDPK2P, RPSA, PUM2, ARL1, GRTP1, DHRSX, DHX16, AASS, NXF3, NME1, TUBB4A,
ERCC4, GNAL, TUBB2B, SLC25A10, CENPE, MED31, ENPP1, ORMDL3, HIKESHI, TVP23B, LIG1, CSNK2B, SLC25A3, PI4KB, SNAP91, TVP23C, POLR1D, SNIP1, TIMM10, APIP, DDX3Y, YWHAE, SLC15A4, NOC2L, TUBA3D,
BMP2K, PPP3CC, NME3, UQCRFS1P1, HK1, TAF1, COQ8A, NAXE, GRPEL2, TUBB2A, ZDHHC13, WRNIP1, TM9SF2, CDK12, UBE2NL, RIOK1, PIGC, SUPT3H, COPZ2, CAMK1G, CHD2, GLRX5, PBDC1, RFX2, ABCC2,
RPL14, XPC, STXBP3, CNOT9, TTI1, GNAQ, SEC24C, TMEM115, CDC5L, PSMC6, NCBP2, VCPKMT, GDA, SUCLG1, PRMT8, CLINT1, GTPBP3, PDCD5, RPL12, HEMK1, ALG3, TUBGCP3, RPL4, WIPI1, STK38L,
PKLR, COQ7, PABPC1, RCC1, TECR, NDOR1, CHKB, UTP15, AADAT, ISY1, NME4, STK24, SERF2, MSH6, CTSA, CNOT3, GANC, VPS13A, UGGT2, H2AZ1, HTATSF1, TAF7, RBBP7, EVI5L, UAP1,
GUF1, VPS45, PLPP5, GUK1, NFYB, CWC27, SLC25A29, PGM1, HSD17B12, CNOT2, SNRPE, ALDH2, AMD1, EIF5A2, SGK2, TUBA1A, SPHK1, ABCB10, PABPC1L, PPP6C, FRY, WDR33, GGPS1, ATP6V1G1, CAPZA3,
MYH3, TUBB1, ADSS2, EXOC2, SLC5A5, LARS2, RPL39L, PHGDH, SLC2A1, YIF1A, MTRF1, RFC5, EMG1, PRPF31, BUD13, SFXN5, RPL17, CYCS, RRP8, SLC39A13, SERF1B, TAGLN2, SLC7A10, PDSS2, ABCF2-H2BK1,
MAT2A, EMC1, PRPF4, SLC16A3, CDC7, SLC7A11, PAN2, ATAD1, TBCA, H2AZ2, PRPF3, GNA15, IARS1, IMPA1, CHCHD2, LSM12, ENO1, TXN, PRDX4, CMBL, THNSL2, ALDH1A3, HIP1R, CDS2, PSMA4,
DPP6, FGGY, CETN3, RPTOR, ARHGDIG, SLC35E1, MRPL34, CDYL2, ATP13A3, PI4K2B, PEX10, TLCD4, SLC35B4, RPL37A, SMARCA2, ORMDL2, VDAC2, UBE3D, FIG4, SEC23B, RRAS2, NAT10, TM9SF4, NUP98, GTPBP4,
PNPLA6, CHTF18, RPL27A, CHCHD2P9, CYB5R2, TIMM8A, TKFC, TIMM22, IAH1, PPIF, VPS54, GNAI3, NSMCE4A, SLC25A20, MRPL32, FOLH1, USP7, HSP90AB1, DDX54, AFG1L, TREH, MICOS10, EIF5AL1, GTF2B, PSMC1,
PAK1, TAF10, PSMC4, ARPC5L, CCNC, PPP5C, DDX47, RPL6, MAN2C1, NDC80, WDR6, PAFAH1B1, NSDHL, POLR1E, RPL38, HELLS, EIF2B5, VDAC3, MRPL4, ATP6V1C1, RRM2, POLR2J2, GGTLC2, TRMT112, UBE2R2,
SMAP1, MCM3, SEC61A2, DDX18, NPRL3, LYRM4, DCAF13, UBQLNL, SRP54, AP2S1, RPL11, EXO1, OAT, GGTLC3, BYSL, SLC2A13, ATP6V1B1, ZDHHC17, GNL3, SDS, SUCO, PPP2CB, MRTO4, MTG2, CTDSP2,
UBE2H, DLAT, INO80, CDK7, PFKP, RWDD1, HSPA1A, VPS29, TPRKB, ETF1, GTF2H2C, IGHMBP2, USP12, BUB1B, EXOC1, NARS2, GMFB, MAPRE1, TUBB6, ACSL4, FKBP1A, SFT2D3, MYH1, NAA20, DDX11L8,
GCN1, ATP10D, PTGR1, GBF1, PEX6, ATP2B4, EPN2, RBM28, FAP, CRLS1, TMA7, AGL, KIFC1, COX5A, LPGAT1, GRAMD1A, PIGU, SLC30A10, IMMP1L, GCK, TAF9B, PSAT1, DNAJA4, GNPNAT1, HSPD1,
AKR1B15, PPP3CB, DOCK1, SARS2, ALG9, FNTB, VTI1A, NIPBL, SEC14L5, PFKFB3, ATAD2, ISY1-RAB43, EARS2, UCHL3, RUVBL1, NPRL2, MYH15, POLR2B, UBQLN4, ATP6V0A4, RPS14, TTC27, RPL23A, MYL4, HIRA,
SLC25A26, PRPF8, SEC31B, RPL15, PIGZ, GNA14, QARS1, NIT2, AK4, FA2H, PIGQ, RFC2, PPIP5K1, EXOG, BCAT1, CTPS2, CRCP, CDC14C, TMED4, IQGAP2, PEX13, MAPK3, ENPP5, IBA57, SF3A1,
METTL14, SLC16A6, PSMD7, CAPZA2, POLR3B, ATP6V0C, COX6B2, DHX8, ALAS2, PRPS1, FIGNL2, ATG2B, FNBP1L, NTHL1, RPL22L1, SLC7A7, NAPEPLD, EIF3B, PLRG1, CHCHD4, CEPT1, USP46, POR, SCO2, DNAJB1,
SDHAF3, THUMPD1, PIK3C3, ATP7B, NOP53, RAB8B, NPLOC4, RPL9, PFKFB1, SURF6, CNOT1, SMC5, RPL36, CYB5B, ENPP3, LDHD, CAP1, GGT7, MSH3, RPLP0, TWF1, SLC7A13, MIOS, PFKFB4, ATP2C1,
CDC50A, PSPH, DCTD, DUS1L, RHOC, PAK3, ODC1, EXOC4, VAPB, PRDX3, COQ8B, ERMP1, PPP3CA, SLC35F5, ATP2B2, MON2, CHAC2, RPS25, ESPL1, COQ9, COPA, SLC36A1, DIP2B, SLC16A7, GTF3C3,
SLC7A5, ATE1, GAR1, D2HGDH, RACK1, TXNL4A, HSPA4L, HIP1, CBS, ACSS1, DDX12P, OLA1, RAB8A, IMPDH1, LIG4, ULK1, SLC25A5, DMC1, CAB39, RAD50, PRELID3A, DOP1A, PRKAG2, ATIC, ABHD1,
VPS33A, NUTF2, METAP2, POLR1B, PRPS1L1, ABCC12, RDH12, GPD1, SNX3, DDI1, UCHL1, HM13, TRMT5, CS, ME1, UBR2, SLC25A15, SLC16A10, MMS19, PUS7, FEN1, TOP3A, CMSS1, TMEM184C, RPE,
SSU72, ABCD2, CAMKK2, EIF4E1B, COX6A2, ATP2C2, CALR, VBP1, MRM2, PPTC7, HAO1, CPOX, MPC2, LPCAT3, TBPL2, MED14, MTIF2, SLC47A2, GTF2H2C_2, RBMX2, SIL1, PLA2G4C, PEX11A, TOMM70, ARHGDIA,
SCO1, ERCC8, AGXT, UPF2, CHMP6, VPS18, CNOT6, RFC1, ATP13A1, PSME4, OVCA2, ADSL, HMCES, PFKM, ERO1A, PFKL, MED21, MTREX, BDP1, OSBPL6, SLC12A9, SPHK2, PRKAG3, XPNPEP2, PABPC5,
AZIN1, SERGEF, PGLS, DDI2, CDC45, HACL1, RMND1, FIGN, CDC50B, UTP6, WDR44, CDC37L1, STX12, CLN3, BCS1L, SLC16A11, ATP10A, GGT5, UPRT, TARBP1, NOLC1, TUBA4A, ABHD3, DBI, MYL1,
UBE2M, ACSL1, PMS2, TEX10, TBL1XR1, HSP90AB3P, EXOC7, LTN1, LUC7L2, TPT1P8, ING3, PFKFB2, ALDH3A1, SF3B3, PRKAA1, NPEPPS, GNA13, EFL1, ALDH3A2, ACTR1B, TRMT13, NME1-NME2, MYO1E, LIPT1, UBE3C,
UNC50, SNX2, PPP2R1B, AP2A2, RHOA, OSBPL7, PABPC4, TIMM8B, DBNL, IQGAP3, PPP3R1, TIMM9, NME2, AMMECR1L, GPT, ARV1, DDX52, SLC7A8, MYH4, PIGA, IPO4, CTPS1, STRIP1, RANBP6, AP1M2,
WDR24, EEF1B2, ATP5PD, ULK2, SLC9A9, MRPL11, MIPEP, RNF14, NMD3, DHRS11, SEL1L, ABCC3, TAF1L, ARF6, GFM1, METAP1, UFD1, TRIP10, SLC30A1, EXOC6, YME1L1, IMMP2L, GOSR1, ERCC5, POLR2J3,
NAXD, MAP2K5, FBP1, FHIT, SEC24B, PI4K2A, FBLL1, HAGHL, CDS1, FKBP1B, TAF13, SLC25A35, ADIPOR2, PYGB, NVL, AMPD1, SRR, CAPZA1, WDR48, HACD2, TMCO4, RPL10A, SCYL1, SLC25A39, PRKAR2B,
TRIT1, TIMM23, TRIAP1, ELOC, ABHD5, GLRX2, GAPDHS, MAD2L1, SUPT16H, PRKAR2A, SNRPF, MRE11, NADK, POLR2J, CLTC, SLC2A14, DPP10, MON1A, SLC16A2, TUBB4B, NAA16, VPS33B, GRWD1, SKP1, GMFG,
TUBA3C, PCSK9, IPO11, MDH2, BUB3, DDX31, CAT, BUB1, SLC33A1, IDH1, DNA2, RPL18, MAPK1, POLA1, ZC3H14, HACD1, HSPA1L, ABAT, HLCS, SEL1L2, MLH3, ECPAS, EDF1, EID3, RPL13,
SORL1, BTAF1, CPSF4, ELAC2, ISYNA1, TMEM87A, CHMP2A, PRDX2, GRPEL1, HSPA8, AIMP1, RPF1, TTC39C, COX11, PRMT5, PIP5K1A, MYH11, PI4KA, WDR4, CARNMT1, DDX24, GTF3C5, DIP2A, ARPC1B, STT3B,
DYNC1H1, RPS15, CHURC1-FNTB, GAPDH, PPP6R3, ALG8, H2AC20, GTPBP8, PRELID3B, VARS2, COA4, LDAH, NUDT12, HSPA4, DNAJC21, WDR3, PIP4K2C, PRKAB1, OSBPL8, STAM2, DNAJA1, NAGS, PRKACB, EXOC6B, SPO11,
SDHAF2, ORC5, PASK, COX6B1, TLDC2, PPP4C, GNAO1, ENO3, PSMB9, CDA, SIRT1, PNKD, RICTOR, RAB11A, MCM4, ENO2, PES1, ZC3H15, NHP2, RPL26, TRMT11, RPS21, FARSA, POLR3K, MECR,
GGTLC1, EIF4E, KAT5, ABHD4, RPS16, TEAD3, UBE2G2, SLC16A13, PSMD4, RABGAP1, FBP2, POLG, RCL1, MYH6, CDC25A, SRXN1, RBM19, KYNU, SLC15A1, AFG3L2, RPL32, POLR2L, ATP9B, RPAP1, MRPL46,
FBL, GTF2H4, NOC3L, FDFT1, PEX11B, ANAPC11, RSL24D1, MYG1, PPP2R5B, SLC16A12, ACACA, SIN3B, SUPT4H1, MCCC1, UQCRFS1, YJU2, MSH2, GRHPR, RAD51, PIKFYVE, ABCF2, DCPH1, XYLB, RPS10, VPS13C,
FDPS, SEC61G, EIF2B4, COPG1, SDAD1, HSPA1B, ADCK2, PIF1, HIPK3, TDP1, ATG9B, UTP11, MYO1F, PRODH2, CDYL, RHOB, ATP7A, PPP2R2C, RPS26, CLUH, TVP23C-CDRT4, SAE1, TECRL, ACAA1, LSM3,
SEC61A1, CHCHD10, PDSS1, PHB2, CLGN, RPS6KB2, EIF2S2, ATXN10, RPEL1, CAB39L, PSMB3, FIGNL1, TMF1, SLC13A5, GNAI1, AP1B1, RAB1A, COX17, CDC40, WDR1, TIMELESS, GGT2P, ENDOG, FRYL, UBC,
MYBBP1A, NAALAD2, ERCC2, MYO5B, COPB2, H2AC8, IWS1, WDR59, MSMO1, MRPL36, TCIRG1, SNRPG, TOMM20, MYH13, RPL7A, METTL3, RPIA, PUM3, SELENOI, NALCN, RRM2B, MYH10, SLC36A4, HDDC2, IST1,
GTF2H2, PRKACA, MTRFR, MTRF1L, CTR9, VPS11, DHFR, MON1B, CAD, GID8, EMC3, TELO2, DHX33, TMEM87B, ARL2, EIF6, CHPT1, VPS4B, PIAS4, NOP56, SH3YL1, EXOSC5, ACP1, RABGGTB, SGPL1,
BECN2, STXBP5L, SORD, AK4P3, TMA7B, ACSL5, POLRMT, SEH1L, ACO2, UTP18, MAPK7, SQLE, PUS3, XPO1, NAA11, IDE, RRP9, ASS1, SMARCA1, TBCB, TUBA1B, VPS39, HSPA9, AMT, RPL5,
TRMU, AK6, STX5, GNL3L, PPP2R5D, SOD2, MYH14, ATP6V0A1, CFDP1, SLC47A1, SMARCAD1, MYL6B, GNA11, IDO2, MRPS12, TTC4, COG3, AZIN2, PRUNE1, TUBGCP2, CDC123, MCM7, SEC31A, RIDA, BRIX1,
PRKAA2, CHAC1, SDHC, DDX11, HAAO, ATP6V1C2, VPS72, RPL26L1, DDX51, OXA1L, UAP1L1, TRAPPC10, PTGR2, SC5D, GOT2, SYNJ2, AP3D1, SLC38A11, TAF9, PAK2, MPV17, STX16, NFS1, WIPI2, TPT1,
GGT3P, PYGM, SLC7A9, AKR1B10, MCM6, BOLA2B, CPSF2, NEDD4L, SRPRA, BLM, MTG1, ALDH1A1, MRPL13, PARL, PRPS2, WDR76, RABAC1, AK2, MYH8, ENPP2, CD2BP2, NIFK, XPNPEP1, RRP15, HSPE1,
PRDX6, SHMT2, GNA12, RPL24, COX10, PLPP4, KARS1, DRAP1, MARCHF6, UBE2D1, PPP2R2B, PM20D1, SIRT3, PPP2R5E, MRPL58, FBXL20, POLR2D, CPSF3, RPP30, AURKA, EXOC8, PSMB2, RPL7, PEX5L, SLC66A1,
SNRPGP15, RPL36A, CHEK2, IARS2, PSMD6, SRPK3, POP1, SEPTIN4, ACTR8, NAA15, BLMH, SRPK2, AP2M1, RPA1, ALLC, H2AC4, RRN3, TRMT44, MCM2, PYGL, PPP2R1A, STAG3, PRKCE, NUF2, CDK18,
SHMT1, RAD54L, GPX4, PSMA3, SMAP2, CDC14A, TPK1, PGM2, FOLH1B, IMPDH2, SLC26A11, WDR89, VTI1B, YJEFN3, NSUN5, RPSA2, CHMP3, GYS2, DAD1, CTNS, UQCR10, USO1, KLHDC4, ATP6V0A2, SMC1A,
GNAI2, PNPO, PCBP3, ARG1, RPL21, ERO1B, PLK1, PPP6R2, PPAN-P2RY11, GGT1, SMPDL3B, HSD17B4, DDX10, CDK2, TAF2, EIF5, TIMM23B, ARPC2, HAGH, GYS1, PDXK, STXBP1, RPL10L, DHX15, NXF1,
ABHD11, MYO5C, CCT8, DCLRE1A, ATP6V1B2, IDO1, POLR2A, H2AJ, PRODH, OXSM, GK2, LIPT2, ACTR1A, STK38, GMIP, CANX, EXOSC10, ARPC5, RPRD1B, CWF19L1, DDX17, SDHA, ALDH3B1, CTDNEP1, NPC1L1,
SEC23A, AK3, SORT1, PISD, PRKAG1, HSD17B3, PABPC3, PPAN, PPIP5K2, MRPS14, KPNB1, LCLAT1, MYO5A, NAALADL2, TUBA8, PGAP1, SIRT2, PLPBP, UBE2V2, IPO7, MYH7, SLC20A2, RPS6, SLC25A40, STX18,
COX6A1, DOLPP1, EIF2A, PGRMC2, RPS26P11, PPP2R5C, CCT3, MYH2, EEF1D, COPG2, BCAP31, AKR1E2, UBE2N, COQ2, EIF2B2, BOLA2, SNX1, RPRD1A, TIA1, OPLAH, CAP2, PYCR3, ATP9A, DCAF7, ISCU,
ME2, KTI12, AP1M1, DCPS, NOM1, PRDX5, RAB11B, LSM2, NCBP2L, WDHD1, PIGV, EEF1G, WDR36, SMC3, MOGS, HAO2, PDCD6IP, RPN1, UBR1, RANBP3, LSM8, CWH43, DYNLL2, ALDH1B1, PRKAR1B,
DSCC1, GID4, PGGHG, NTMT1, ARPC1A, VPS28, RPS28, RNGTT, HMBS, RRM1, CPS1, HMGCR, PGM5, WDR74, MSRB3, MTO1, TUBG2, NGDN, MYL3, TRRAP, CUX1, TUBG1, TSG101, ENPP6, SLC8B1,
PRC1, CNOT6L, ACER3, PPCDC, SNX12, VDAC1, CHMP5, ALDH1A2, CTDSPL, NSUN5P2, SUPT6H, TRMT10A, PLK2, GPX8, POMP, YKT6, DHFR2, RARS2, PIK3R4, PPP2R2D, TRMT10B, DHODH, DNM1L, CRY2, REV1,
PEX1, UTP23, ADIPOR1, NCAPD2, PIGB, NOP14, TUBB, LONP1, THADA, CDK5, SEC24D, DUS2, RPL37AP8, RPLP0P6, UTP3, USP14, AARS1, PCNA, RRAGB, CHAF1B, AAMP, TNPO3, H2AC21, TSEN2, YIPF6,
SLC7A6, YIF1B, MYH7B, ABCC6, ING5, RPL35A, ARPC4, CHKA, BCAT2, INO80C, RGN, PABPC4L, CUL1, AMPD2, ECI2, FPGS, TUSC3, RPL27, ORMDL1, RAB13, CCS, APRT, ATG9A, ING4, ALG14,
RNMT, RPL39, ACSF3, RPL29, ANAPC5, NUP155, GLO1, MTOR, GRAMD1B, ATAD2B, SLC25A28, PPP3R2, OSBPL5, PRDX1, MRPL12, SMARCD2, GPAA1, TWF2, AGPAT3, ARHGDIB, CLPX, TTC39A, DIP2C, PDPK1, DDX5,
RRAGA, RBBP4, TVP23A, AARS2, DDX3X, EIF3A, ALDH18A1, PTPRF, PEBP1, GPX7, SLC25A31, PPP2R2A, ATR, TMEM33, MAGT1, COPZ1, IQGAP1, ELP2, AURKC, SLC2A3, PITRM1, EIF5A, ADSS1, VARS1, OTC,
RPL22, ARG2, ABCC1, ROMO1, IDH3A, SLC9A6, EEF1A2, FNTA, NEK2, ABCC5, GCSH, CNN2, OGDHL, SEC22B, MRPS16, PEX2, NOB1, YIPF1, RRN3P2, H2AX, DKC1, NPC1, SURF1, TANGO2, GANAB,
TBL1Y, MNAT1, CIAPIN1, VPS4A, DNTTIP2, SSRP1, SIN3A, IMP4, LSM1, CTDSP1, STT3A, RPS3A, PUDP, PNO1, SERF1A, RPS15A, TBP, SELENOO, SNX25, MBOAT2, LSS, ATP13A2, DOT1L, NAALADL1, ALDH3B2,
MSI1, PIGO, FNBP1, ATOX1, PSMA2, UGGT1, AURKB, RHOT1, NOP58, SMARCA4, STX7, ZNF593, UBE2C, STXBP2, PPP2CA, RPL30, CHD1, XPR1, GFER, IPO8, SYNJ1, MED7, MYL6, DERL1, ORC4,
RPS7, TBL1X, NOP2, NIT1, RPS17, RNF103-CHMP3, IPO5, MAPRE3, ERN2
